# Mkn45 Transfected Tcons 00001221 Shrna GSE114360 1

Organism: Homo sapiens
Source: Enrichr library RNAseq Automatic GEO Signatures Human
Set type: genes differentially expressed between conditions of a GEO RNA-seq study

Up-regulated or higher (250):
AARS1, ACP2, ACSL3, ADAMTS1, ADGRD1, ADGRG6, ADM2, ALDH1L2, ALDH9A1, ALKBH3, AMDHD1, AP1S3, APOL6, AQP3, ARF3, ARRDC4, ASNS, ASS1, ATF3, ATF4, ATP1B3, ATP6V1G2, BBS4, BCAN, BCAS4,
BLTP3A, BOLA3, BTN3A3, BUD23, BUD31, C3orf18, C5orf22, C8orf44, CARS1, CASP9, CBS, CCDC51, CCL5, CD83, CEBPG, CHAC1, CNTNAP1, COL25A1, CPLANE1, CREM, CSF2RA, CSNK1A1, CTD-2369P2.12, CTH, CUL4A,
CUL4B, DCLRE1A, DDIT3, DDIT4, DDN, DDX39B, DDX60, DHRS2, DHX58, DNAJC10, DPPA4, DUSP16, ECI1, EDF1, EDN2, EEIG2, EFHD2, EIF2S2, EML2, EPRS1, ERLIN2, EXOSC8, FA2H, FAM43A, FLYWCH2,
FPGT, FYN, GABPB2, GALNT2, GARS1, GBP3, GCLM, GDAP1, GDF15, GFPT1, GLT8D2, GPAT3, GPCPD1, GPRIN3, GPT2, GRB10, GSTO2, GTF2H2, GTF2H3, GTPBP2, H1-0, HAL, HAX1, HBA1, HCAR2,
HERC5, HERC6, HES4, HMG20B, HMGN2, HNF4A, HNRNPH3, HPSE, HSD17B8, HSPA9, HTATIP2, IARS1, IDH1, IFI30, IFI44, IFI44L, IFI6, IFIH1, IFIT1, IFIT2, IFIT3, IGFBP1, IKBKGP1, IL1A, IL20RB,
IL6, IL6ST, ISG15, ISG20, KIF21B, KLHL12, KRT17, LIFR, LOX, LRIF1, LSM5, MAMLD1, MAP2K6, MAPDA, MAPK4, MARS1, MBNL3, MOCOS, MRPL24, MRPL40, MRPS10, MT-CO2, MT-CYB, MT-ND2, MT-ND5,
MT-ND6, MTHFD1L, MTHFD2, MTRNR2L1, MTRNR2L12, MTRR, MYLK3, NARS1, NBPF1, NCF2, NDUFS6, NIBAN1, NKD2, NQO1, NUPR1, OASL, ODC1, PCGF5, PCID2, PCK2, PDGFA, PHF10, PHGDH, PIGA, PIK3C2B,
PKDCC, PLAAT4, PLEKHG4, PMAIP1, PMP22, PPP1R15B, PSAT1, PSMB10, PSPH, PTGES, PTP4A1, PTP4A2, PTPRH, PYCR2, RBBP8NL, RHOQ, RHOV, RIGI, RMDN1, RNF182, RPL26L1, SAMD9L, SARS1, SCUBE1, SDC4,
SEC61B, SESN2, SGK1, SHISA5, SIKE1, SKAP2, SKP2, SLC16A7, SLC1A5, SLC35B1, SLC3A2, SLC67A1, SLC6A9, SLC7A11, SLC7A5, SLFN5, SMIM15, SPAG4, SPINK5, STK17A, TAF1A, TARS1, TCAF1, TCIM, TESC,
TFRC, TMEM267, TNFRSF1B, TOB1, TRANK1, TRIB3, TRIM14, TRIM26, TSEN15, TTPAL, TUBE1, TYMP, UFL1, ULBP1, UROS, WARS1, WNT10B, XPOT, YARS1, ZBTB37, ZC3HAV1, ZDBF2, ZFAND1, ZNF331, ZNF37A

Down-regulated or lower (250):
ABCA1, ABHD12B, ABL2, ACTG1, ADGRA3, AHNAK2, AIP, AKR1B1, ALCAM, ALPG, ALPP, AMIGO2, AMPD2, ANKLE2, ANTXR2, AP000769.1, APP, ARHGEF28, ARPP19, ATP1A1, ATP1B1, ATP6V0E1, BCAR1, BCAR3, BICC1,
BIN1, BMP1, BSG, BZW1P2, CACNB3, CALR, CAPN1, CAPN2, CARD6, CAT, CCDC86, CCN1, CD151, CD320, CD44, CD59, CDCP1, CDH2, CDT1, CHKA, CHPF2, CLU, CNN3, COL4A3, COL4A4,
COL5A1, CTSB, CTSD, CTSF, CXADR, DAPK1, DBN1, DCN, DDR1, DEPDC7, DHCR7, DHRS3, DKK1, DNAJB2, DUSP6, DUXAP8, DYNLT3, E2F7, ECM1, EEIG1, EEPD1, EIF3CL, EIF4B, ELF3, EML1,
ENO1, EPHB4, F2R, F2RL1, F3, FADS1, FAM114A1, FAM117B, FAP, FASN, FBN1, FBXO2, FN1, FOLR1, FOXN3, FOXQ1, FRY, FSCN1, FSTL1, GABRE, GABRP, GDE1, GJB3, GLCCI1, GLS,
GRAMD1A, GRN, GTF2IP1, H2BC12, HELZ, HHLA1, HK1, HOMER3, HOXC10, HOXC13, IER3, IGFL1P1, IL18, INAVA, INSIG1, IPO5, IRS2, ITGA2, ITGB4, ITGB5, ITPR3, JUN, JUP, KDM1A, KIAA1549,
KLF16, KLHL21, KLHL24, KRT7, KRT8, KYNU, LAMA4, LHFPL2, LIMS1, LRP1, LRP10, LRRK1, MACF1, MAML2, MAPRE3, MARCKSL1, MCL1, MCM5, MED14, MFGE8, MKRN1, MPST, MRPS6, MTUS1, MXD1,
MXD4, MYC, MYH9, NCS1, NDRG1, NEURL1B, NONO, NOTCH1, NPC1, NPC2, NT5E, NTN4, NUCKS1, OLFML2A, PABPC4, PBXIP1, PDE2A, PINK1, PIWIL2, PKM, PKP2, PLOD1, PLXNA3, PMEPA1, PNPLA6,
PODXL, PORCN, PPL, PPP1R13L, PPP1R18, PRAG1, PRDM1, PRRG4, PSAP, PSD3, PSMD2, QSOX1, RANBP9, RAPGEF1, RCN3, REPIN1, RPL13AP20, RRM1, SASH1, SCD, SERINC5, SERPINB5, SERPINB7, SERPINE1, SLC44A3-AS1,
SLC5A3, SMARCC1, SMTN, SOX4, SPECC1, SPOCK1, SPON2, SPSB3, SREBF2, ST3GAL1, STEAP3, STX3, TAF13, TAF4B, TBC1D17, TBC1D2, TEAD2, TGFBI, TGM2, TIMP2, TIMP3, TKT, TMBIM1, TMCC1, TMEM132A,
TMEM158, TMEM59, TNFSF9, TNS1, TPBG, TPCN1, TRIM29, TRIP10, TUBA4A, TUBB, UBE2D3, UCN2, VAT1, VGLL3, VIM, VMP1, WHRN, WIPF1, WNT5A, YPEL2, ZBED4, ZFP36L1, ZNF282, ZNF385A, ZNF581

Study: GSE114360
